Organism: Homo sapiens
Source: Harmonizome dataset NIBR DRUG-seq U2OS MoA Box Gene Expression Profiles
Set type: drug perturbation
Association: gene-drug perturbation associations by differential expression of gene following drug perturbation
Measurement: gene expression by RNA-seq

Increased expression (26):
- RPL31 (ribosomal protein L31)
- APRT (adenine phosphoribosyltransferase)
- RPL35 (ribosomal protein L35)
- MORF4L2 (mortality factor 4 like 2)
- C19orf33 (chromosome 19 open reading frame 33)
- S100A6 (S100 calcium binding protein A6)
- RPL38 (ribosomal protein L38)
- BLVRB (biliverdin reductase B)
- RPL18A (ribosomal protein L18a)
- SEMA4A (semaphorin 4A)
- FAU (FAU ubiquitin like and ribosomal protein S30 fusion)
- PPDPF (pancreatic progenitor cell differentiation and proliferation factor)
- CRYAB (crystallin alpha B)
- RPLP2 (ribosomal protein lateral stalk subunit P2)
- NDUFA11 (NADH:ubiquinone oxidoreductase subunit A11)
- COX7C (cytochrome c oxidase subunit 7C)
- GAPDH (glyceraldehyde-3-phosphate dehydrogenase)
- RPS29 (ribosomal protein S29)
- YBX1 (Y-box binding protein 1)
- COX5B (cytochrome c oxidase subunit 5B)
- RPL18 (ribosomal protein L18)
- ATP5MF (ATP synthase membrane subunit f)
- PFN1 (profilin 1)
- NT5C (5', 3'-nucleotidase, cytosolic)
- CSNK1E (casein kinase 1 epsilon)
- UBE2C (ubiquitin conjugating enzyme E2 C)

Decreased expression (2):
MTG2, DHRS2

Set: AD-90-PA45_0.1uM
Dose=0.1uM, Carbamoylcholine, Cholinergics targeting CHRM1, CHRM5 (Novartis, 2551)
Link: https://pubchem.ncbi.nlm.nih.gov/compound/2551
